Gene list: Fluvoxamine_SW 900
Species: Homo sapiens
Database: Harmonizome dataset Tahoe Therapeutics Tahoe 100M Perturbation Atlas
Description: Fluvoxamine perturbation in SW 900 cell line (Tahoe Therapeutics)
Set type: drug perturbation
Association: gene-drug perturbation associations by differential expression of gene following drug perturbation
Measurement: gene expression by RNA-seq

Increased expression (100):
- NAMPT (nicotinamide phosphoribosyltransferase)
- FNDC3B (fibronectin type III domain containing 3B)
- TRIO (trio Rho guanine nucleotide exchange factor)
- NDRG1 (N-myc downstream regulated 1)
- SMAD3 (SMAD family member 3)
- GBE1 (1,4-alpha-glucan branching enzyme 1)
- MYH9 (myosin heavy chain 9)
- ANKRD11 (ankyrin repeat domain 11)
- CD109 (CD109 molecule)
- PLOD2 (procollagen-lysine,2-oxoglutarate 5-dioxygenase 2)
- TXNRD1 (thioredoxin reductase 1)
- SMOX (spermine oxidase)
- SMYD3 (SET and MYND domain containing 3)
- HSP90AA1 (heat shock protein 90 alpha family class A member 1)
- PTK2 (protein tyrosine kinase 2)
- MAP1B (microtubule associated protein 1B)
- NAV2 (neuron navigator 2)
- ZNF292 (zinc finger protein 292)
- FLNA (filamin A)
- RUNX2 (RUNX family transcription factor 2)
- SPTBN1 (spectrin beta, non-erythrocytic 1)
- ERO1A (endoplasmic reticulum oxidoreductase 1 alpha)
- UBA6 (ubiquitin like modifier activating enzyme 6)
- FAM13A (family with sequence similarity 13 member A)
- FOSL1 (FOS like 1, AP-1 transcription factor subunit)
- PRELID2 (PRELI domain containing 2)
- PELO (pelota mRNA surveillance and ribosome rescue factor)
- HIF1A (hypoxia inducible factor 1 subunit alpha)
- ITGA2 (integrin subunit alpha 2)
- RUNX1 (RUNX family transcription factor 1)
- HSP90AB1 (heat shock protein 90 alpha family class B member 1)
- KCNMA1 (potassium calcium-activated channel subfamily M alpha 1)
- RBPJ (recombination signal binding protein for immunoglobulin kappa J region)
- ADAM9 (ADAM metallopeptidase domain 9)
- DCBLD2 (discoidin, CUB and LCCL domain containing 2)
- ZMIZ1 (zinc finger MIZ-type containing 1)
- P4HA1 (prolyl 4-hydroxylase subunit alpha 1)
- DNMBP (dynamin binding protein)
- SUCO (SUN domain containing ossification factor)
- FBXL5 (F-box and leucine rich repeat protein 5)
- LOXL2 (lysyl oxidase like 2)
- CENPF (centromere protein F)
- HSPD1 (heat shock protein family D (Hsp60) member 1)
- HIVEP2 (HIVEP zinc finger 2)
- NRIP1 (nuclear receptor interacting protein 1)
- GPRC5A (G protein-coupled receptor class C group 5 member A)
- SSH1 (slingshot protein phosphatase 1)
- NUP58 (nucleoporin 58)
- DST (dystonin)
- IQGAP3 (IQ motif containing GTPase activating protein 3)
- LRBA (LPS responsive beige-like anchor protein)
- ZC3H12C (zinc finger CCCH-type containing 12C)
- SLC6A6 (solute carrier family 6 member 6)
- ANXA5 (annexin A5)
- EREG (epiregulin)
- STC2 (stanniocalcin 2)
- ACTR2 (actin related protein 2)
- MAP3K9 (mitogen-activated protein kinase kinase kinase 9)
- SLC20A1 (solute carrier family 20 member 1)
- ACTN4 (actinin alpha 4)
- FAT1 (FAT atypical cadherin 1)
- RAD51B (RAD51 paralog B)
- EYA1 (EYA transcriptional coactivator and phosphatase 1)
- TMEM156 (transmembrane protein 156)
- BPNT2 (3'(2'), 5'-bisphosphate nucleotidase 2)
- CDCP1 (CUB domain containing protein 1)
- RTN4 (reticulon 4)
- TP53BP2 (tumor protein p53 binding protein 2)
- TMBIM6 (transmembrane BAX inhibitor motif containing 6)
- PLEC (plectin)
- SNX9 (sorting nexin 9)
- TENT4A (terminal nucleotidyltransferase 4A)
- MAP4K4 (mitogen-activated protein kinase kinase kinase kinase 4)
- MTR (5-methyltetrahydrofolate-homocysteine methyltransferase)
- ACSL3 (acyl-CoA synthetase long chain family member 3)
- TNIP1 (TNFAIP3 interacting protein 1)
- CEP170 (centrosomal protein 170)
- CHD1L (chromodomain helicase DNA binding protein 1 like)
- IRAK3 (interleukin 1 receptor associated kinase 3)
- PFKP (phosphofructokinase, platelet)
- TPD52 (tumor protein D52)
- ITGB5 (integrin subunit beta 5)
- ARRDC3 (arrestin domain containing 3)
- FLNB (filamin B)
- SRRM2 (serine/arginine repetitive matrix 2)
- EEF2 (eukaryotic translation elongation factor 2)
- MDM2 (MDM2 proto-oncogene)
- PACSIN2 (protein kinase C and casein kinase substrate in neurons 2)
- FRY (FRY microtubule binding protein)
- CAB39 (calcium binding protein 39)
- SLC2A3 (solute carrier family 2 member 3)
- ARHGEF12 (Rho guanine nucleotide exchange factor 12)
- MSN (moesin)
- ELL2 (elongation factor for RNA polymerase II 2)
- DOCK5 (dedicator of cytokinesis 5)
- YAP1 (Yes1 associated transcriptional regulator)
- RNASE12 (ribonuclease A family member 12 (inactive))
- SEPTIN9 (septin 9)
- DNAJB6 (DnaJ heat shock protein family (Hsp40) member B6)
- PTPN14 (protein tyrosine phosphatase non-receptor type 14)

Decreased expression (100):
- GAPDH (glyceraldehyde-3-phosphate dehydrogenase)
- PTMA (prothymosin alpha)
- HSP90B1 (heat shock protein 90 beta family member 1)
- CYP1B1 (cytochrome P450 family 1 subfamily B member 1)
- EXT1 (exostosin glycosyltransferase 1)
- HLA-B (major histocompatibility complex, class I, B)
- HSPA5 (heat shock protein family A (Hsp70) member 5)
- TPT1 (tumor protein, translationally-controlled 1)
- FN1 (fibronectin 1)
- RPL26 (ribosomal protein L26)
- TMSB10 (thymosin beta 10)
- NTN4 (netrin 4)
- CD55 (CD55 molecule (Cromer blood group))
- B2M (beta-2-microglobulin)
- CANX (calnexin)
- NRG1 (neuregulin 1)
- VCL (vinculin)
- RPS12 (ribosomal protein S12)
- RPS24 (ribosomal protein S24)
- SEC31A (SEC31 homolog A, COPII component)
- TMSB4X (thymosin beta 4 X-linked)
- FTH1 (ferritin heavy chain 1)
- RPL11 (ribosomal protein L11)
- IFI27 (interferon alpha inducible protein 27)
- S100A6 (S100 calcium binding protein A6)
- ABL2 (ABL proto-oncogene 2, non-receptor tyrosine kinase)
- RPL37 (ribosomal protein L37)
- RPL37A (ribosomal protein L37a)
- RPL31 (ribosomal protein L31)
- ZSWIM6 (zinc finger SWIM-type containing 6)
- KSR1 (kinase suppressor of ras 1)
- SQSTM1 (sequestosome 1)
- NCOA7 (nuclear receptor coactivator 7)
- ARL6IP1 (ARL6 interacting reticulophagy regulator 1)
- ARIH1 (ariadne RBR E3 ubiquitin protein ligase 1)
- ATP2B1 (ATPase plasma membrane Ca2+ transporting 1)
- RPL34 (ribosomal protein L34)
- PTGS2 (prostaglandin-endoperoxide synthase 2)
- LMNA (lamin A/C)
- RPS21 (ribosomal protein S21)
- LOC102724023 (glutamine amidotransferase class 1 domain containing 3B)
- AKAP9 (A-kinase anchoring protein 9)
- RPS3 (ribosomal protein S3)
- RPS29 (ribosomal protein S29)
- SYT1 (synaptotagmin 1)
- TFPI (tissue factor pathway inhibitor)
- RPL12 (ribosomal protein L12)
- ARID4B (AT-rich interaction domain 4B)
- STAU1 (staufen double-stranded RNA binding protein 1)
- RPS6 (ribosomal protein S6)
- RPS27 (ribosomal protein S27)
- RPS25 (ribosomal protein S25)
- CXCL8 (C-X-C motif chemokine ligand 8)
- FTL (ferritin light chain)
- WSB1 (WD repeat and SOCS box containing 1)
- ACTG1 (actin gamma 1)
- RPL30 (ribosomal protein L30)
- RPS19 (ribosomal protein S19)
- ASPH (aspartate beta-hydroxylase)
- CDK13 (cyclin dependent kinase 13)
- AEBP2 (AE binding protein 2)
- RACK1 (receptor for activated C kinase 1)
- TPI1 (triosephosphate isomerase 1)
- RPS23 (ribosomal protein S23)
- RPS16 (ribosomal protein S16)
- TMEM263 (transmembrane protein 263)
- VIM (vimentin)
- HERC4 (HECT and RLD domain containing E3 ubiquitin protein ligase 4)
- ZCCHC7 (zinc finger CCHC-type containing 7)
- DNAJC1 (DnaJ heat shock protein family (Hsp40) member C1)
- RPL35A (ribosomal protein L35a)
- PALLD (palladin, cytoskeletal associated protein)
- BHLHE40 (basic helix-loop-helix family member e40)
- SOX4 (SRY-box transcription factor 4)
- GLCCI1 (glucocorticoid induced 1)
- RABGEF1 (RAB guanine nucleotide exchange factor 1)
- FNDC3A (fibronectin type III domain containing 3A)
- S100A10 (S100 calcium binding protein A10)
- SOS1 (SOS Ras/Rac guanine nucleotide exchange factor 1)
- CAMK1D (calcium/calmodulin dependent protein kinase ID)
- RPL36 (ribosomal protein L36)
- IFI16 (interferon gamma inducible protein 16)
- LY6E (lymphocyte antigen 6 family member E)
- EGR1 (early growth response 1)
- CALR (calreticulin)
- CALU (calumenin)
- RPL13A (ribosomal protein L13a)
- ASH1L (ASH1 like histone lysine methyltransferase)
- NIPBL (NIPBL cohesin loading factor)
- RPL18 (ribosomal protein L18)
- NAP1L1 (nucleosome assembly protein 1 like 1)
- PDLIM5 (PDZ and LIM domain 5)
- RAI14 (retinoic acid induced 14)
- MAP4K3 (mitogen-activated protein kinase kinase kinase kinase 3)
- HYCC1 (hyccin PI4KA lipid kinase complex subunit 1)
- RPL23 (ribosomal protein L23)
- RPL38 (ribosomal protein L38)
- CCDC138 (coiled-coil domain containing 138)
- UQCRB (ubiquinol-cytochrome c reductase binding protein)
- UBAP1 (ubiquitin associated protein 1)
